Organism: Homo sapiens
Source: Enrichr library LINCS L1000 Chem Pert
Set type: genes differentially expressed after treatment with a drug or compound
Resource: https://clue.io/

Up-regulated or higher (63):
- BAMBI (BMP and activin membrane bound inhibitor)
- BIRC3 (baculoviral IAP repeat containing 3)
- BPHL (biphenyl hydrolase like)
- CDH2 (cadherin 2)
- CEMIP (cell migration inducing hyaluronidase 1)
- CFLAR (CASP8 and FADD like apoptosis regulator)
- COCH (cochlin)
- COL5A1 (collagen type V alpha 1 chain)
- COL9A3 (collagen type IX alpha 3 chain)
- CXCL10 (C-X-C motif chemokine ligand 10)
- CXCR4 (C-X-C motif chemokine receptor 4)
- CYP1B1 (cytochrome P450 family 1 subfamily B member 1)
- DDIT4 (DNA damage inducible transcript 4)
- EIF2S3 (eukaryotic translation initiation factor 2 subunit gamma)
- FLNA (filamin A)
- GBP1 (guanylate binding protein 1)
- GREM1 (gremlin 1, DAN family BMP antagonist)
- HERC5 (HECT and RLD domain containing E3 ubiquitin protein ligase 5)
- HERC6 (HECT and RLD domain containing E3 ubiquitin protein ligase family member 6)
- HERPUD1 (homocysteine inducible ER protein with ubiquitin like domain 1)
- HLA-B (major histocompatibility complex, class I, B)
- HLA-DQA1 (major histocompatibility complex, class II, DQ alpha 1)
- HLA-F (major histocompatibility complex, class I, F)
- ICAM1 (intercellular adhesion molecule 1)
- IFI27 (interferon alpha inducible protein 27)
- IFI44L (interferon induced protein 44 like)
- IFI6 (interferon alpha inducible protein 6)
- IFIT1 (interferon induced protein with tetratricopeptide repeats 1)
- ISG15 (ISG15 ubiquitin like modifier)
- LAMP3 (lysosome associated membrane protein 3)
- LBH (LBH regulator of Wnt signaling pathway)
- LEF1 (lymphoid enhancer binding factor 1)
- LOX (lysyl oxidase)
- MX1 (MX dynamin like GTPase 1)
- NEFL (neurofilament light chain)
- NKX3-1 (NK3 homeobox 1)
- OAS1 (2'-5'-oligoadenylate synthetase 1)
- OAS3 (2'-5'-oligoadenylate synthetase 3)
- PDLIM5 (PDZ and LIM domain 5)
- PHKA1 (phosphorylase kinase regulatory subunit alpha 1)
- PLSCR1 (phospholipid scramblase 1)
- RETREG1 (reticulophagy regulator 1)
- RHOV (ras homolog family member V)
- RPS4Y1 (ribosomal protein S4 Y-linked 1)
- SAT1 (spermidine/spermine N1-acetyltransferase 1)
- SEMA5A (semaphorin 5A)
- SERPINE1 (serpin family E member 1)
- SMCO4 (single-pass membrane protein with coiled-coil domains 4)
- SNAP25 (synaptosome associated protein 25)
- SOD2 (superoxide dismutase 2)
- STAT1 (signal transducer and activator of transcription 1)
- SULF1 (sulfatase 1)
- SYNGR3 (synaptogyrin 3)
- TAP1 (transporter 1, ATP binding cassette subfamily B member)
- TNFAIP8 (TNF alpha induced protein 8)
- TNFSF10 (TNF superfamily member 10)
- TPD52L1 (TPD52 like 1)
- TUBB2A (tubulin beta 2A class IIa)
- TUBB2B (tubulin beta 2B class IIb)
- UCHL1 (ubiquitin C-terminal hydrolase L1)
- USP18 (ubiquitin specific peptidase 18)
- WDTC1 (WD and tetratricopeptide repeats 1)
- WSB2 (WD repeat and SOCS box containing 2)

Down-regulated or lower (30):
- CD36 (CD36 molecule (CD36 blood group))
- CXCL14 (C-X-C motif chemokine ligand 14)
- DUSP6 (dual specificity phosphatase 6)
- ENG (endoglin)
- ESR1 (estrogen receptor 1)
- FABP4 (fatty acid binding protein 4)
- FJX1 (four-jointed box kinase 1)
- FLRT2 (fibronectin leucine rich transmembrane protein 2)
- FOSL1 (FOS like 1, AP-1 transcription factor subunit)
- G0S2 (G0/G1 switch 2)
- GLRX (glutaredoxin)
- GPX3 (glutathione peroxidase 3)
- ITGA6 (integrin subunit alpha 6)
- MBP (myelin basic protein)
- MOK (MOK protein kinase)
- NQO1 (NAD(P)H quinone dehydrogenase 1)
- PAEP (progestagen associated endometrial protein)
- PDGFRA (platelet derived growth factor receptor alpha)
- PIK3R1 (phosphoinositide-3-kinase regulatory subunit 1)
- PLTP (phospholipid transfer protein)
- RASA1 (RAS p21 protein activator 1)
- RNASE1 (ribonuclease A family member 1, pancreatic)
- RRP12 (ribosomal RNA processing 12 homolog)
- S100A8 (S100 calcium binding protein A8)
- S100A9 (S100 calcium binding protein A9)
- SFRP1 (secreted frizzled related protein 1)
- SMAD3 (SMAD family member 3)
- STUB1 (STIP1 homology and U-box containing protein 1)
- TGFBR2 (transforming growth factor beta receptor 2)
- TSPAN5 (tetraspanin 5)

Gene list: LJP007 HA1E 24H-PD-0325901-0.12
